Salicylamide-1300 mg/kg in CMC-Rat-Kidney-5d
Rattus norvegicus, Enrichr library DrugMatrix

Set type: genes differentially expressed in rat or human cells and tissues after a compound
Resource: https://ntp.niehs.nih.gov/drugmatrix/

Up-regulated or higher (288):
Adam15, Mpdu1, Npm1, Rapgef5, Uso1, Pan3, Pkp2, Dst, Papss2, Emc3, Mtarc2, Irak2, G3bp2, Kiaa0930, Egln1, Cdkn1a, Mrfap1, Rab17, Ldhd, Gbe1, Tmem252, Pttg1ip, Gsta3, Thada, Klf6,
Nptxr, Txnip, Zfand6, Slk, Cndp1, Cyp51, Sdhb, Ciapin1, Anpep, Slc6a18, Ppfia4, Sf3b2, RGD1561181, Med25, Smagp, Galnt5, Timm23, Cyp1a1, Gstt3, Rhoa, Xpa, Chd1l, Pkig, Gpx2, Nat8f3,
Mmp2, Resf1, Ndrg1, Crb3, Sat2, Mesd, Prps1, Psmd11, Abtb2, Eif4g2, Thnsl2, Wls, Hspa8, Cxcl10, Slc25a33, Gclc, Ntmt1, Rtl8a, Optn, H1f0, Ammecr1l, Appbp2, Acox1, Itprid2, Psma4,
LOC302085, Lage3, Dpp4, Cpeb4, Gucy1b2, LOC120102456, Glul, Sap30bp, Perp, Ivns1abp, Cdip1, Msmo1, Bzw1, Hnrnpk, Gars1, Tmed10, Ndufb11, Eif5, Ndufaf8, Upb1, Ddx27, Manba, Csde1, Sptbn1, Hmgn1,
Spsb1, Comt, Tnc, Dstn, Minpp1, Hipk1, Gnb1, Cdk11bl1, Cldn7, Jade1, Rab6a, Stat3, Slc38a3, Psmd4, Rita1, Adora3, Vps51, Me1, Slc22a2, Coa5, Cisd1, Sft2d2, Dusp2, Cdv3l1, Abhd14b,
C17h6orf62-ps1, Nedd4l, Slc25a30, Sertad1, Pnp, Kansl2, Slc38a2, Herpud1, Ndel1, Pgap6, Anxa1, Cert1, Prpsap2, Tspan3, LOC103690178, Cryz, Tln2, Acsl4, S100a4, Tprg1l, Gpha2, Isyna1, Cycs, Mccc1, Agxt2,
Wnk4, Plxnd1, UGT1A6, Larp4b, Fhl1, Slco1a1, Srsf5, Cth, C1qbp, Phb2, Olr1, Dab2ip, Aifm1, Vamp2, Tsc22d1, Odc1, Gstp1, Cib1, Gss, Atp6ap2, Atp1b1, S100b, Nipsnap1, Cdo1, Slc22a12,
Ppp2r1b, Cdc42, Tns1, Pafah1b3, Tpt1, B3GNT1, LOC685548, Srxn1, Tnfrsf12a, Clp1, Ppp2ca, Pck1, Snx5, Rnpep, Kcna2, Klf9, Txn1, Hnrnpa1, Hopx, S100a1, Stradb, Rab29, Impact, Ube2f, Col4a5,
Slc3a1, Crem, Akr7a3, Epb41l5, Ube2z, Ddi2, Rpl23, Ceacam9, Puf60, Psma2, Cdh1, Eps8, Cyp4a8, Haao, Tpm4, Ccdc47, Tmem256, Itpa, Adss2, Fbxo7, Grem1, Mapk6, Etnk1, Usp2, L1cam,
Osgin1, Ube2b, Gsta2, Entpd4, Sub1, Rheb, Ube2j2, Cipc, Nit1, Bkgd, Cul3, Rbpms, Dsp, Rin2, Gclm, Rad23b, Ctsl, Etf1, Anp32e, Snx3, Hbs1l, Rbbp7, Tff3, Fkbp5, Rab15,
Muc17, Cldn3, Lrrfip1, Rbm8a, Prdx1, Sumo3, Rmnd5a, Bckdhb, Hacl1, Ugdh, Ephx2, Rrp7a, Ndufa3, Snw1, Tubb4b, Rps3a, Tmed9, Pgrmc1, Abcb10, Tcp1, Ndufa5, Atp5mc3, Pecr, Pmvk, Tsku,
Depp1, Sod1, Rnf10, Gatm, Lypla2, Laptm4b, Clcnka, Pyroxd2, Mat2b, Agrn, Cyb5a, Rraga, Wdr1

Down-regulated or lower (312):
Zfp638, Ptger3, Apcs, Cstb, Id2, Fh, Cidea, Tm9sf2, Ca2, Park7, Uqcrh, Sult1c2a, Tmem183a, Camk2n1, Snx6, Gdi2, Rmi1, Ankrd10, Mrpl18, Uqcrc2, Hsd11b2, Glod5, Ehd1, Capn15, Krcc1,
Rpl6, Emc10, Mmp14, Brk1, Dram2, Uqcc2, Rps5, S100a16, Tmem150a, Decr1, Calml4, Ctsh, Akr1a1, Tbca, Sdhd, Spp2, Marcks, Cyp2e1, Src, Pitpnb, Dcn, Pts, Popdc2, Mgp, Nrep,
Mrpl27, Atp5mf, Rack1, Fcgrt, Acy1, Ucp1, Tmem176a, Lrp2, Mfn2, Ybx1, Tbc1d10a, Sgta, Tmem204, Maf, Spop, Rilpl2, Chchd3, Apoo, Adi1, Pklr, Eef1b2, Ip6k1, Igfbp5, Abca2, Atp5f1d,
Plau, Sert1, Esd, Prkra, Churc1, Cxcl12, Nptn, Pacc1, L3hypdh, Rpl32, Chpt1, Tmlhe, Zc3h15-ps3, Ltbp4, Smpd1, Lactb2, Atp6v0b, Defb1, Ddc, Rab5if, Txndc15, Mavs, Mdh2, Rpsa, Rps7-ps20,
Hrg, Cxxc5, Etfb, Rps17, LOC100910973, Rpl10a, Mpst, Vkorc1, Psph, Aadat, Sostdc1, Pop5, Acp5, Timm10, Plbd2, Wsb2, Irf2bpl, Msrb1, Lgalsl, Slc22a1, Snn, Nedd8, Dio1, Pgcka1, Crat,
Nlgn2, Sephs2, Bag1, Mrps33, Rps20, Rps19, Hadh, Clta, Trim35, Cbx6, Ldhb, Son, Fahd2a, Rps8, Hspa4, Srrm2, Spp1, Pcbp1, Tceal8, Rps15, Ran, Rpl10, Ptcd3, Fn3k, Dpp7,
Cox7b, Eef2, Pah, Bckdk, Qki, Smad5, Copb2, Tst, Nudt4, Lrpap1, Pdia3, Lyz2, Sult1a1, Prdx2, Pgk1, Slc4a4, Cdc50a, Tln1, Fxyd2, Mrpl11, Slc6a8, Mrps35, Ranbp1, Psmb4, Atp5po,
Kdelr2, Parp16, Smtnl2, Prodh2, Sdf4, Epcam, Swi5, Scoc, Canx, Nme2, Rbp1, Id3, Yipf1, Rab11fip3, Slc9a3, LOC690109, Fads1, Ankrd13c, Mrps23, Snrnp27, Pdcd6ip, Dnpep, Cbs, Nt5e, Ggh,
Ninj1, Rbis, Rnf130, Cd63, Luc7l2, Pdcd2, Acadl, Cyp4f6, Atp5mc1, Afg3l2, Rida, Ldhal1, Ibsp, Rpl35a, Lamp2, Mrpl41, RGD1564906, Crtap, Cops2, Dhrs11, Cmbl, Rps6, Samm50, Cdhr5, Vim,
Zfp36l1, Bola1, Grhpr, Ak3, Cd74, Rnaset2, Plpbp, Fyttd1, Hsd17b10, Nnt, Rps10, Bri3, Mxd4, Rpl29, Grpel1, Mtx2, Nr2f2, Add3, G6pc1, Hmgb1, Acsm2, Tagln, Pccb, Ndufb10, Faap24,
Cmpk1, Gpx3, Lamtor2, Thap4, Hexa, Atp5f1c, RT1-Da, Sparc, PTHR1, Dcxr, Slc37a4, Nop10, Fuca1, Umod, Nit2, Ndufs2, Atp5f1a, Lamp1, Prelid1, Cox5a, Akt1, Fzd5, Cavin2, Retsat, Ndufv2,
Dao, Fuom, Glb1, Ccdc17, Ccl6, Bsg, Secisbp2l, Calb1, Prph, Ndufs6, Arhgef18, Galnt11, Vps29, Tmem223, Mpp1, Echdc2, Fmc1, Acaa2, Ghdc, Plpp3, Pabir1, Aspa, Selenop, Fth1, Vegfa,
Selenof, Espn, Mrpl16, Fbp1, Pdcd6, Dgkg, Cltrn, Ivd, Xylb, Mpc1, Acads, Cela1
